Multiplexed Assessment Elevated Ccl23 GSE138702 1
Homo sapiens, Enrichr library RNAseq Automatic GEO Signatures Human

Study: GSE138702
Set type: genes differentially expressed between conditions of a GEO RNA-seq study

Up-regulated or higher (250):
ABHD14B, ABHD17B, ACSF2, ACY3, ADCY3, ANKRD13C, ANKRD27, APLF, ATF7IP2, ATP1B1, AVEN, BIVM, BIVM-ERCC5, BMP1, BTF3, BZW2, C15orf61, C1QBP, C5, C8orf82, CAMSAP1, CARNMT1, CCDC25, CCDC86, CCNB1IP1,
CCNG1, CD2AP, CD99, CEP20, CEP70, CFAP43, CFD, CLNS1A, CMPK1, COL24A1, COMT, COX16, CREG1, CSNK2A1, CTD-2514C3.1, DAP3, DCAF17, DCP1B, DCTD, DCUN1D4, DDO, DEPTOR, DHX32, DNAJC16, DNASE2,
DOCK7, DUSP10, DUSP3, EEF2, EFL1, EGFL7, EIF2A, EIF2D, EIF3E, EIF3H, EIF3I, EPM2A, ERCC1, ERCC2, ERI3, EXOC6B, FAH, FAM234A, FEM1B, FLT3, FSCN1, FUNDC1, GALK2, GCFC2, GNA15,
GOLIM4, GOLPH3L, GPR161, GRSF1, GTF3A, GTF3C6, GUCY1A1, HDDC2, HIBADH, HLCS, HSCB, HSP90AB1, ID1, IFT74, KARS1, KIFAP3, KLF16, LDHB, LDLRAD2, LSM12, LZTFL1, MALL, MAN1A1, MAN1A2, MAP1A,
MAP7, MAPK6, MAPK8, MCUR1, MDH1, MED16, MFSD6, MGA, MIB1, MIF, MLLT3, MN1, MRPL47, MRPS16, MRPS21, MRPS35, MRPS7, MSI2, MT1E, MTPAP, MYCN, MYL6B, NBAS, NDUFA5, NDUFAF2,
NDUFS4, NECTIN2, NEIL2, NME2, NOL10, NPM1, NPR3, NRARP, NRIP3, NUP54, NUTF2, OGFOD3, OLA1, PACRGL, PAIP1, PALB2, PARG, PARL, PARN, PDCL, PDCL3, PDLIM1, PDS5A, PEMT, PEX10,
PFKP, PIAS2, PITRM1, PLIN2, PLXND1, PNKD, PNMA1, POLDIP2, POLR1F, PRDX1, PRMT1, PRMT5, PROM1, PTBP1, PUS7, PYM1, PYURF, QSER1, RAB12, RAB4A, RARS1, RC3H2, RHBDF1, RHOBTB1, RIDA,
RNF2, RNF220, RPL12, RPL22, RPL6, RPL7, RPS25, RPS6KC1, RSL1D1, S100Z, SAV1, SCMH1, SDAD1, SDCCAG8, SEPSECS, SEPTIN11, SET, SETDB2, SF3B3, SLC16A1, SLC25A1, SLC25A6, SLC35D2, SLC50A1, SLC9B2,
SMARCC1, SMIM10L1, SMIM24, SMIM30, SMS, SNRPB2, SOX4, SPATA7, SPINK2, SRP72, SSBP4, ST13, SUGT1, SYNC, TAF4B, TCEAL8, TFB2M, TIMMDC1, TIMP1, TMEM230, TOGARAM1, TOMM20, TOMM22, TOMM70, TPGS2,
TRIAP1, TRMT10C, TSGA10, TTBK2, UBE2E3, UBFD1, UCHL3, UFC1, UQCRB, UQCRC2, USP45, USP54, VPS35L, VPS51, WDR43, WT1, YIPF2, ZBTB35, ZBTB44, ZHX1, ZNF250, ZNF428, ZNRF1, ZRANB3, ZSCAN5A

Down-regulated or lower (250):
FUS MARK2P8 MTX1 TTLL3 NPM1P27 NALCN PLA2G4D SPATA31G1 CCDC17 HERC3 CLEC3A POU5F1 RP5-1163L11.2 OR10AA1P RP11-455G16.1 VPS53 COA1 CNTNAP3 RDH5 CYP4F10P RP11-275F13.3 AC069213.4 RP11-644F5.10 RP11-173A8.2 EML4
RP5-1042K10.12 ERP27 SLC22A15 EDDM3CP RP11-317B3.2 GRAMD4P3 TBC1D3B ACP6 AC018634.9 GJA6P GAPDHP51 SCN1A GSTO2 SPRY3 CCDC80 GAPDHP39 NAP1L4P1 NCMAP BTF3P12 CCDC158 NETO1 CHGA RP5-1063M23.3 EFCAB3 PRSS51
MTND4P12 RP11-3K24.3 PSG3 APAF1 ZNF75D LDHAP2 CSAD PLCB2 SMIM10L2A IVNS1ABP AP000347.4 WDFY3 CDKL5 RBM17P1 RP11-420A21.1 GADL1 RP11-288H12.3 MUC5B BRICD5 SAP25 L3MBTL1 MTND5P24 SUMO1P1 RP11-24B13.2 POU5F2
RP11-175B9.2 CEACAM3 RP11-749H20.3 ACSS3 BLACE WRAP73 MYBPC3 ATP5MC2P3 ARF1P2 CYP21A2 CSNK1A1L NFASC MARCKSL1P1 ZNF415P1 SNTB2 AMZ2P2 ATP11A AKTIP ANKRD20A19P RP11-77O7.1 DELEC1 SHLD2P2 LINC00431 SYNE1 CHP2
ZNF398 IHO1 TMC3 AC007283.4 ABCC9 ADAMTSL4 TANC2 BMS1P17 LCP2 RP4-673D20.3 PTTG2 GLI1 AP000347.2 AC006946.12 AMN1 NRADDP RAB5CP1 RP4-673D20.6 RP1-161N10.1 PYGM HMGB1P3 SLC10A1 RP11-473O4.1 LRRC18 OMG
BOD1L1 KIAA0319L AC024067.1 UNC5A DNAH1 BLTP1 RPS12P20 GALNS PEBP1P3 BLZF2P AC017028.1 CARS2 RILPL1 ANGPTL1 RALGAPA2 RP13-104F24.3 RP11-299A16.1 NRDE2 SSTR2 C11orf21 CSRP2 SYNJ1 RP11-157K17.5 CPEB2 FAM168A
CLEC12A CNTNAP3B ZNF407 RPL7P52 P2RX2 DEF8 RP11-380G5.3 CNNM2 CYP4F12 ARHGAP24 DCC NIPAL4 CLLU1 RP11-605P22.1 BMAL1 DIP2A RP11-307A17.2 ADCY4 PPP4R1L RP11-115L11.1 RP11-346C16.1 TENM1 PEAK3 SLC51A FNDC9
RALGPS1 RP11-34E5.4 CHRNA2 VPS37C ABCA5 RP3-497J21.1 RP5-966M1.6 NBPF2P BTNL9 RP11-753B7.2 TGIF2P1 ORM2 ESRP2 SNRPGP18 PILRB RYKP1 INSYN2B RPL23AP23 OR6N2 SH3BP2 UBA52P8 C11orf42 GDPD3 RCN3 SYT2
TSKU EMX1 RRN3P2 TAC4 RPS29P12 NUTM2G RP11-56B16.2 SPMIP3 SPATA6L MTCYBP11 LAMB1 MAPK13 SEMG1 RP11-216N14.7 CCNJP2 C5orf58 MAP1LC3BP1 KDELR3 TGM4 EIF4EP1 OR6N1 GPR141 RP11-290L7.5 HNRNPA1P76 MYH7B
CLDN9 AC096921.2 ADAM3A PTPN2P1 G6PC1 CFAP221 RTEL1P1 LY6G5B KRT18P31 RP11-181D18.4 RP11-44F14.4 PPP1R12B RP11-358L22.2 PPL ARHGAP29 SERPINA10 MYO16 FABP2 TMEM63A RP11-423E7.1 AP004289.1 PLD5 RP11-383G10.3 RP11-311B14.1 SVIL
